Betamethasone dipropionate_NCI-H2122
Homo sapiens, Harmonizome dataset Tahoe Therapeutics Tahoe 100M Perturbation Atlas

Betamethasone dipropionate perturbation in NCI-H2122 cell line (Tahoe Therapeutics)

Set type: drug perturbation
Association: gene-drug perturbation associations by differential expression of gene following drug perturbation
Measurement: gene expression by RNA-seq

Increased expression (100):
FN1, MT2A, TMSB10, SMAD3, HSP90B1, IMMP2L, FNDC3B, TRIO, HSP90AB1, ASAP1, GPC6, NAMPT, RPS3, FTL, RPS25, CAV1, GAPDH, ATRX, SERPINE1, CD109, GRB10, VIM, TOP1, P4HB, SHANK2,
PIK3C2A, AREG, LAMA4, PGK1, SNTB1, EIF3A, HLA-A, PPP1R15A, AKAP12, RPL37A, POTEF, RASA2, PHF21A, NALF1, SLC2A1, EIF3H, IFIT2, EGFR, ENO2, LUC7L3, NFKBIA, MBNL1, HSP90AA1, CD44, WWC2,
FLNA, YEATS2, FTH1, ARHGAP32, PTBP2, ALCAM, ITGB5, ATP1A4, RPL23, RACK1, MAP1B, RICTOR, SDK1, ESYT2, MKI67, RAB6A, KIAA1958, RBM26, METTL15, UBE2E1, HELZ, IPO7, CALR, DNAJC5, SERBP1,
SDCCAG8, MACF1, LINGO2, NKTR, CCNL1, VPS72, FBXL5, RPL3, RPL26, YWHAZ, BBX, THSD4, RPS4X, FYN, NUCKS1, SON, RPL8, RRAS2, ZHX2, PPP2R5E, RERE, EIF3E, ARFGEF2, ARHGAP26, EIF2AK3

Decreased expression (100):
LMO7, BACE2, ITGA2, SEMA3C, ATP2C2, LAMB3, ATOSA, SAMD4A, ERO1A, MGAT5, OGA, SVIL, DSCAM, NR3C1, LIMCH1, TXNRD1, KATNBL1, MTUS1, MUC16, MACC1, ABHD17C, TJP1, GULP1, SLC7A2, PTPRM,
PDE4D, CAPN2, AHNAK, MAN2A1, RBM47, INPP4B, EZR, HERC4, IGF1R, KYNU, TXNIP, ZNF292, CPEB4, SLC12A6, TM4SF1, NT5C2, JMJD1C, MED13, SYNE2, CYP3A5, PPP2R2C, BZW1, CSNK1A1, AHNAK2, MAML3,
IGF2, TCF12, KCNH8, FOXO3, PAFAH1B1, NCOA2, APBB2, SEMA3A, MYO1E, SQSTM1, FOXO1, NPC1, ASH1L, FAM13A, RB1CC1, TNRC18, ERRFI1, CYTH1, CEMIP, AGAP1, FOXP1, QSOX1, GNPDA1, GPCPD1, CLMP,
PTPRK, TUSC3, ITCH, NCOR2, NPTN, LMTK2, KRT7, ETS2, ARHGAP5, NHSL1, DUSP16, NAV2, ARIH1, KANSL1, GPBP1, PRKCA, TEAD1, CSGALNACT1, KRT17, BRWD1, SMOC1, PHLDA1, RALA, EEPD1, PDLIM5
